Vitexin
Homo sapiens, Enrichr library LINCS L1000 Chem Pert Consensus Sigs

Set type: genes differentially expressed after treatment with a drug or compound
Resource: https://maayanlab.cloud/sigcom-lincs/#/Download

Up-regulated or higher (245):
ABLIM1, ACTA2, ADAR, ADGRF5, ADGRG6, ADI1, ADRB2, AHNAK, ALCAM, ANGPT1, ANOS1, AOPEP, AP1M2, APH1A, ARMCX2, ASPM, ATP8A1, ATXN7L3B, BCCIP, BCL11B, BMI1, BUB1B, CALB1, CCL8, CCNB1,
CCP110, CD14, CD40, CD93, CDA, CDKN2C, CENPE, CENPF, CEP55, CHI3L2, CLIC4, CLNS1A, COL15A1, COLEC12, CORO1C, CSGALNACT1, CSRP2, CST1, CST4, CTSS, CTTN, CXCL10, CXCL9, CYB561, DACT1,
DAPK1, DDX21, DDX3X, DEPTOR, DLGAP5, DOCK4, EDNRB, EFHD1, EGFL6, EHBP1, EIF2S3, EIF3E, EIF5B, EPB41L4B, EPHA3, ESR1, EXOC5, FAM111A, FAM120A, FBP1, FGF13, FMOD, G3BP1, GALNT10, GALNT2,
GALNT3, GBP1, GBP2, GEMIN4, GGPS1, GIMAP6, GJA1, GLO1, GMDS, GOLM1, GRK5, GUCY1A1, GZMA, GZMB, GZMH, HBB, HERC1, HMG20B, HNRNPAB, HNRNPH3, HOXC6, IDO1, IFI44, IFI44L, IFIT1,
IFRD2, IGF1, IGFBP5, IMPDH2, INHBB, ISCU, ISG15, ITGA6, ITM2A, IVNS1ABP, KAZN, KCTD12, KIF20A, KIF23, KLK3, KPNA2, LAMP3, LARP1, LCMT1, LEF1, LIMCH1, LMCD1, LTA4H, LTB, LUM,
MAMLD1, MAN2A1, MAP2K1, MBNL1, MDFIC, MECOM, MGP, MLLT3, MPPED2, MRPL24, MX1, MYBL1, NARS2, NCF2, NDNF, NDUFAF3, NELL2, NFATC3, NID2, NME4, NOLC1, NOP16, NOP56, NOSIP, NRP1,
NTS, OGN, OLFML2B, OLFML3, OSR2, PALMD, PAPSS1, PARP2, PBX3, PDZRN3, PFDN2, PGAM1, PIP4K2A, PITPNC1, PKIA, PLAAT3, PLAAT4, PLEK, PLK1, PLSCR3, PLXNC1, POLD4, POLR3E, PPA1, PPP3CA,
PRDX2, PREPL, PRKCB, PRRX1, PSIP1, PTCH1, PTGER3, PTK2B, PURA, PWP1, QPCT, RAB8A, RALB, RASL11B, RBM34, RBPJ, REEP5, RGS10, RGS3, RHOBTB3, RNF167, RPIA, RPL10, RPL36AL, RRS1,
SCO2, SDC2, SEC61B, SELL, SERINC5, SERPINB9, SH3BGRL3, SH3YL1, SLC2A10, SLC39A8, SLC6A14, SLC7A7, SPG21, SPTLC2, SRC, SRSF1, STAP1, STARD13, STAT4, STUB1, TACSTD2, TARBP1, TBC1D4, TDO2, TFF1,
TGFB2, THBD, TIMELESS, TIMM9, TLR2, TMEM230, TNC, TPBG, TPD52L1, TSLIG3A, TSPAN8, TUBD1, TWIST1, UBE2A, UFC1, USP7, WBP1L, WDR3, XPO7, YTHDF1

Down-regulated or lower (250):
ABCB1 ABCC3 ABHD3 ADAM9 AGPAT1 AHNAK2 AHR AKAP7 AKR1B1 AKR1B10 AKR1C1 AKR1C2 AKR1C3 ALDH3A1 AMBP APOC2 APOD APOM AQP3 ASPH ASXL2 ATP11B AXL BEX1 BHLHE41
BNIP3L BPIFA1 C1D C1S C3 CCN2 CD320 CDH2 CDH6 CDK19 CDKN1B CEACAM5 CELSR2 CES2 CFB CLEC2B CLU COL18A1 COL4A5 COL4A6 COMMD8 COX7B CSTA CXCL6 CXCL8
CYP3A5 CYP51A1 DCK DDIT3 DDIT4 DDX3Y DENND2A DERA DHCR24 DHCR7 DKK3 DLK1 DMPK DNAJB4 DNAJB9 DUSP3 DYNC1LI2 E2F2 EIF1AY ELK3 ELOVL1 EMP1 EPHX1 EPN2 ERLIN2
ETS2 F13A1 FABP1 FABP7 FADS1 FASN FCGBP FGFR3 FKBP9 FOXF1 FSD1 FTH1 G6PD GABARAPL1 GCLC GDF15 GPATCH8 GPX2 GSDME GSTA1 HERPUD1 HIP1 HLA-DMA HMGA1 HMGCS1
HMOX1 HSD17B7 HSPA13 IDI1 IFRD1 IGFBP2 IGHMBP2 IL17RB IL18 IL6R IRS2 ISYNA1 JCHAIN KCNJ16 KCNJ2 KDELR3 KDM5D KLHL24 KRAS KRT13 KRT14 KRT15 KRT17 KRT23 KRT5
KRT6A KRT6B LGALS4 LILRA2 LOXL2 LRP1 LRP4 LYPD1 MAGED1 MAOA MBOAT7 MCM9 ME1 MET MGAM MGAT4B MOSPD1 MPO MSMO1 MT3 MTCL1 MUC5B MXRA7 NAMPT NBL1
NBPF10 NIPSNAP2 NOTCH2NLA NPTX2 NQO1 OGFRL1 OLFM4 P4HA2 PEG10 PERP PGC PGD PIPOX PIR PKP1 PLAGL1 PLXNB1 PNMA2 POMGNT1 PON2 POR PPL PPP1R15A PPP2R2B PRG2
PRKAR2B PROM1 PRTN3 PSPH PTP4A1 PTPRN2 PUF60 PYROXD1 RBM3 RLF RNF128 RNF19B RP2 RPS4Y1 RPS6KA1 RUBCNL S100A2 SALL1 SAT1 SCG5 SDC3 SDCBP SEC23A SEL1L3 SELENOP
SERPINB5 SERPINE2 SERPINF1 SFN SLC26A3 SLC35E3 SLC7A11 SLCO4C1 SMURF1 SPARC SPRR3 SPRY1 SPRY4 SQLE SQSTM1 STK17A STK39 STXBP3 SUPV3L1 SWAP70 SYBU TCL1A TFPI TGFA TIMP3
TM4SF1 TMEM106B TMEM123 TMEM231 TMEM267 TMEM45A TNFAIP8 TP53BP2 TP63 TRIM29 TRIM38 TRIT1 TSC22D1 TSNAX TUBA1A TXNDC9 UGCG UGT2A3 UGT2B28 VAMP2 VPREB1 VPREB3 WEE1 YBX3 ZDHHC11
